# GSE182680,GSE182683 0 V 12 DEXAMETHASONE HUMAN

Organism: Homo sapiens
Source: Enrichr library RummaGEO DrugPerturbations 2025
Set type: genes differentially expressed after treatment with a drug or compound
Resource: https://rummageo.com/

Up-regulated or higher (326):
NT5E, NME9, BACE2, TAGAP, H4C15, TRPS1, FBXW10B, TNRC6B, SLC28A2, TDRP, PTH2R, SCN3A, AP1S3, USP35, CLIC5, UMODL1, TLR6, ARSD, GDAP1, OSBP2, MAB21L1, PCDHGA5, GDF7, ACER1, PRR5,
KANK1, MEIS2, TF, BCL2L11, WDR73, NAV3, STAT4, CCDC142, HEMK1, TPTE2, SYNPO2, FGD2, TCF23, ICOSLG, LRRC57, LDLRAD4, IGSF22, METAP1, NPFFR1, SIGLEC11, NFIA, ZBTB32, ARHGAP22, CNTN2, IGFL4,
DST, IRF9, ZBTB37, SLC38A6, SPIN3, SGCE, STON2, MS4A4A, RPAP2, JAG1, GREB1, PPEF2, CES4A, CD226, BCL2L15, ADGRG5, MANSC1, CLN5, LINS1, CFAP70, UTRN, FBXL13, ASTN2, AK7, YPEL4,
ACVR1, GPR183, ECHDC2, C6orf163, SPATS2L, IL18R1, LONRF2, KIAA1328, DMD, TULP4, CT45A10, PLGLB1, TTC39A, MMRN2, TDRD12, TRUB2, ERVFRD-1, REV3L, CYTIP, GPX3, MACC1, BMF, PIK3IP1, SNX14, VSIG4,
GADD45G, NR1I3, SOCS3, SH3TC1, LRRC4, CASP8, MAFB, PFKFB2, ZNF407, BAALC, TREML2, CMYA5, PCDHA6, H1-6, SERPINE1, C15orf40, SHROOM4, RDH10, ORC6, CFLAR, SYNPO2L, CCN2, RBM20, RNF213, NECTIN4,
POU5F2, MMP11, ADM2, TYW5, TRPM2, OR5H14, ZNF660, HSPA2, RASGRP3, CCDC83, JAML, CCL24, ERO1B, LAMC3, SLC4A5, MED17, UBASH3B, JHY, MCF2L2, RUNX2, ATP6V0A1, MORC4, BCL2, PI16, SLC4A8,
ASB18, FIGNL2, GZMB, SEC14L6, KLHL33, XIRP2, PTGES3L, CD55, ZNF396, ZFYVE26, CNKSR3, SGPP2, ZNF557, H3C13, SNTG2, STXBP4, TIGAR, METTL25, MYO5B, PCNX2, OXER1, TSC22D3, SCML4, H2AC20, ALS2,
LPAR6, RARS2, SLC38A4, SCN9A, AHI1, PTGIS, FRRS1L, FREM3, SNX32, RREB1, SLC52A3, TAFA2, COL28A1, TBC1D32, MORN3, AHNAK, SLC26A1, MX2, SP100, RIMBP2, H2AC4, MBD5, MAP3K5, H2BC11, MGA,
SLC1A6, ESR1, OR2A1, ZNF552, HBA2, INPP4B, TMEM266, KLF9, TNFSF8, NBEA, IL7R, RGPD6, SCN2A, GRM6, HTRA4, FOSL1, RBPMS, H3C7, GPR18, PTPRD, C10orf105, TTR, BAZ2B, MKRN2OS, SLC16A2,
PTPRJ, LGI1, UTY, GBA2, RHCG, TMEM108, GTF2IRD2B, HRH2, SNPH, ERC1, ZC3H12B, GASK1A, TYW1B, ANKRD33B, SLC33A1, SIGLEC15, DRAM1, TPD52L1, CLHC1, ZNF626, NABP1, OXNAD1, ITPR1, FOXF2, FKBP5,
ACTA2, OR2L8, DIMT1, SLC8A1, CCM2, SVOP, HECA, DDX25, PRDM16, AP4S1, CHRDL1, P2RY13, PCNX1, NEGR1, BTG2, ESYT3, CFAP263, LDLRAP1, VWA2, HYKK, FLACC1, PLGLB2, TMT1A, FOSB, ARHGEF3,
HS3ST3B1, PCARE, GPX8, TOR1AIP2, MLYCD, LOXL2, H2AC6, FAT4, TG, RGPD5, CSPP1, AK9, ADAM30, WDR31, RC3H1, CCNH, ADH7, LRRC36, LITAFD, AMDHD1, ANKRD44, CLK4, PKNOX2, TLCD2, SLC6A20,
MAST4, CFHR3, HAP1, CCDC3, CASK, ANK2, NMNAT3, NEDD4, FASN, CROCC, P2RY12, C6orf132, VEGFC, INSYN2B, AVIL, H2AC11, PTPRU, CUBN, TBK1, ZNF827, SYT17, HAVCR1, H1-5, CFH, C4BPB,
NUGGC

Down-regulated or lower (5):
CDCA2 LSM5 MUSK POLA2 SLC39A8

Study: GSE182680, GSE182683
